# CPC015 A549 24H-amcinonide-10.0

Organism: Homo sapiens
Source: Enrichr library LINCS L1000 Chem Pert
Set type: genes differentially expressed after treatment with a drug or compound
Resource: https://clue.io/

Up-regulated or higher (85):
ATP5PF, PATJ, GNL3L, EGOT, PHGDH, BTBD2, CCNB2, DPH2, FLNA, LGI1, ABHD2, ARFIP1, PPIL2, CALU, ESYT1, CELF3, LMF2, OTOF, PAGR1, ATF5, ZC3H7B, ABI2, ADCYAP1, BACH1, ITGA2,
FLT1, CHCHD7, APOBEC3A, ZNF451, HADH, APEH, DCAF6, GLI2, LAP3, DSN1, ITGA5, ASB4, ADH5, EPS15, FRZB, APBA1, HS3ST3A1, SORBS3, ATP8A1, ACO2, ESR1, TCTA, ADRA2A, PLS1, IDH2,
HBB, MEST, CUL5, NPHP4, C11orf58, ASIC2, CCDC144A, ACSL1, ITGA6, ALMS1, BCL6, ETAA1, AMDHD2, SIRT3, APOE, PRCP, CYP1A2, DGCR6L, C11orf71, ATF4, HERC5, ARHGAP33, ALDOB, IL21R, USP14,
DPM2, ADAP1, ADRA2B, ARID5B, HAUS5, LIMCH1, IL16, TIPARP, TRIM13, CCKBR

Down-regulated or lower (82):
ABCA5, ABCA6, ADAM22, ADAM23, ADGRE3, AGPAT1, AGXT, AKT1, ALOX12, ALX3, AMH, ANK2, ANO1, ANO2, API5, ARHGAP35, ASTN1, ATP6V1D, AVEN, BTD, C6orf62, CALY, CAMK2G, CARMIL1, CCNK,
CD47, CD7, CDC16, CDHR1, CDKN2D, CDT1, CEP135, CMAS, CTTN, CUL9, DDX27, DEPDC5, DHRS11, DNAL4, EED, EIF4EBP1, ERBIN, FAM149B1, FAM153A, FERMT2, FOLH1, GABRG2, GAPDH, GFI1B, GNPDA1,
GP9, H2AC4, HAL, HDC, HUNK, KRT31, LAMB4, LLPH, MAP2K2, MAPKAPK5, MEIS3P1, MICALL1, MTMR7, NALF2, NBR1, NR1H2, NR3C1, NTRK2, OXCT1, PPWD1, PROS1, PRPF18, PSME2, SH3BP5, TADA3,
TANC2, TGFBR2, TMEM97, TSPAN4, TUBB6, XPNPEP2, ZMIZ1
